Organism: Homo sapiens
Source: Harmonizome dataset Carcinogenome Chemical Perturbation Carcinogenicity Signatures
Set type: small molecule perturbation
Association: gene-small molecule perturbation associations by differential expression of gene following small molecule perturbation
Measurement: gene expression by L1000 assay

Increased expression (16):
- GPER1 (G protein-coupled estrogen receptor 1)
- MAMLD1 (mastermind like domain containing 1)
- SLC2A6 (solute carrier family 2 member 6)
- SPAG4 (sperm associated antigen 4)
- FGFR4 (fibroblast growth factor receptor 4)
- COMP (cartilage oligomeric matrix protein)
- HLA-DRA (major histocompatibility complex, class II, DR alpha)
- CENPE (centromere protein E)
- TIPARP (TCDD inducible poly(ADP-ribose) polymerase)
- INSIG1 (insulin induced gene 1)
- MOK (MOK protein kinase)
- WIF1 (Wnt inhibitory factor 1)
- NSDHL (NAD(P) dependent 3-beta-hydroxysteroid dehydrogenase NSDHL)
- CHIC2 (cysteine rich hydrophobic domain 2)
- TRIB3 (tribbles pseudokinase 3)
- CRELD2 (CRELD disulfide isomerase 2)

Decreased expression (21):
- PCCB (propionyl-CoA carboxylase subunit beta)
- CHMP4B (charged multivesicular body protein 4B)
- PCNA (proliferating cell nuclear antigen)
- VDAC1 (voltage dependent anion channel 1)
- PSIP1 (PC4 and SRSF1 interacting protein 1)
- TP53 (tumor protein p53)
- COPS7A (COP9 signalosome subunit 7A)
- MCM3 (minichromosome maintenance complex component 3)
- MTERF3 (mitochondrial transcription termination factor 3)
- FABP5 (fatty acid binding protein 5)
- IFRD2 (interferon related developmental regulator 2)
- RFC2 (replication factor C subunit 2)
- OXA1L (OXA1L mitochondrial inner membrane insertase)
- DECR1 (2,4-dienoyl-CoA reductase 1)
- EFEMP2 (EGF-like fibulin extracellular matrix protein 2)
- G3BP1 (G3BP stress granule assembly factor 1)
- SCYL3 (SCY1 like pseudokinase 3)
- BAG1 (BAG cochaperone 1)
- KIF20A (kinesin family member 20A)
- PSRC1 (proline and serine rich coiled-coil 1)
- LYPLA1 (lysophospholipase 1)

Set: CRCGN015_MCF10A.WT.HP_24H:C01
tryptamine 100.0 um perturbation at 24 h in MCF10A.WT.HP (Carcinogenome)
